Set: Genes Up-Regulated Upon Heat Shock In Quadriceps Of R6/2 Mice GSE95602
Species: Homo sapiens
Database: Enrichr library HDSigDB Human 2021
Study: GSE95602
Set type: gene signatures collected for Huntington's disease research
Resource: https://www.hdinhd.org/

Genes (44):
- ACVR1B (activin A receptor type 1B)
- BTBD16 (BTB domain containing 16)
- CA1 (carbonic anhydrase 1)
- CFAP299 (cilia and flagella associated protein 299)
- CLEC6A (C-type lectin domain containing 6A)
- CXCR1 (C-X-C motif chemokine receptor 1)
- CXCR2 (C-X-C motif chemokine receptor 2)
- DNAJA1 (DnaJ heat shock protein family (Hsp40) member A1)
- E2F7 (E2F transcription factor 7)
- EFNB3 (ephrin B3)
- FGFR3 (fibroblast growth factor receptor 3)
- GADD45G (growth arrest and DNA damage inducible gamma)
- LILRA1 (leukocyte immunoglobulin like receptor A1)
- LILRA2 (leukocyte immunoglobulin like receptor A2)
- LILRA3 (leukocyte immunoglobulin like receptor A3)
- LILRA4 (leukocyte immunoglobulin like receptor A4)
- LILRA6 (leukocyte immunoglobulin like receptor A6)
- LILRB1 (leukocyte immunoglobulin like receptor B1)
- LILRB2 (leukocyte immunoglobulin like receptor B2)
- LILRB5 (leukocyte immunoglobulin like receptor B5)
- LNX1 (ligand of numb-protein X 1)
- LRRC7 (leucine rich repeat containing 7)
- MC1R (melanocortin 1 receptor)
- MOGAT1 (monoacylglycerol O-acyltransferase 1)
- OTUB2 (OTU deubiquitinase, ubiquitin aldehyde binding 2)
- OVOL1 (ovo like transcriptional repressor 1)
- PALM2AKAP2 (PALM2 and AKAP2 fusion)
- PITX3 (paired like homeodomain 3)
- PNMT (phenylethanolamine N-methyltransferase)
- PRIMA1 (proline rich membrane anchor 1)
- PRKCG (protein kinase C gamma)
- PRSS43P (serine protease 43, pseudogene)
- RAB33A (RAB33A, member RAS oncogene family)
- RAPGEF5 (Rap guanine nucleotide exchange factor 5)
- RIN2 (Ras and Rab interactor 2)
- SERPINB6 (serpin family B member 6)
- SH2B3 (SH2B adaptor protein 3)
- SLC25A25 (solute carrier family 25 member 25)
- SLC30A1 (solute carrier family 30 member 1)
- SLC7A8 (solute carrier family 7 member 8)
- TINAGL1 (tubulointerstitial nephritis antigen like 1)
- TMEM252 (transmembrane protein 252)
- TMEM40 (transmembrane protein 40)
- WBP1L (WW domain binding protein 1 like)
